Organism: Homo sapiens
Source: Enrichr library LINCS L1000 Chem Pert Consensus Sigs
Set type: genes differentially expressed after treatment with a drug or compound
Resource: https://maayanlab.cloud/sigcom-lincs/#/Download

Up-regulated or higher (240):
ABHD5 ACKR3 ADIPOQ ADM AGPAT2 AK4 AKAP12 AKR1B10 AKR1C1 AKR1C2 AMDHD2 ANO1 ANP32B ANXA5 AP1S2 APBB2 AQP9 ARL4A ARMCX3 ASNS ASS1 ATF3 ATF4 ATP9A BAG3
BARD1 BCAT1 BMP2 BMP6 BRAP BSG C5AR1 CBS CCT5 CD163 CD9 CH25H CHAC1 CHI3L2 CHP1 CLEC2B CMAS COL4A2 COLEC12 CRABP1 CRCT1 CRYAB CRYBG3 CSNK1A1 CTH
CTSL CTTN CYP1B1 DDI2 DDIT3 DDIT4 DIO2 DLK1 DNAJA1 DNAJB1 DNTT DUSP2 DYNC1LI2 DYRK3 ECM1 EGR1 EGR2 EIF4A3 EIF4G2 ENO1 ENPP1 EPHB2 FABP4 FABP5 FABP7
FASN FBXO11 FEM1C FKBP5 FMO2 FOLR1 FOXF2 FTH1 GABARAPL1 GABPB1 GLUL GNAI1 GNAS GNB2 GOLPH3 GPC3 GRK2 GSDME GSN HILPDA HK2 HMOX1 HOMER1 HSD17B4 HSP90AA1
HSP90B1 HSPA1A HSPA2 HSPA5 HSPA6 HSPA8 HSPD1 HSPH1 IER2 IFI16 IFRD1 IFRD2 IGF2BP3 IGLL1 IL17RB IRX5 JUNB KLF4 KRAS LAP3 LHFPL2 LOX LSM14B LY6E MAB21L1
MAFB MAGEA1 MAGEA3 MDK MEF2C MGMT MMP3 MPDU1 MRPS30 MT1M MTHFD2 MXD1 MYH10 MZB1 NAP1L2 NES NQO1 NR1D2 NRBP1 NTRK2 NUDT9 OXTR P4HA2 PCDH9 PCK2
PCNA PCOLCE2 PDIA3 PDIA4 PDIA6 PDZD2 PELI1 PFKFB3 PFKL PGK1 PHLDA3 PIP PIR PLAAT3 PLBD1 POU2AF1 PPARG PPP1R15A PRDX1 PSAT1 PTHLH PTN PTP4A3 RAB14 RABGAP1L
RBM47 RBP4 RBPMS RGS4 RNF141 RNF167 RPL39L RRAGD RRAS2 RRBP1 RRP1 RSRC2 SASH1 SCG5 SCGB2A2 SERPINH1 SH3GLB2 SH3TC1 SIRT3 SLC1A3 SLC2A3 SLC36A1 SLC38A1 SLC3A2 SLC7A11
SLCO4A1 SMARCE1 SMC1A SMCO4 SPIN1 SPINK1 SPP1 SPR SPRR3 SPRY2 SQSTM1 SRR STATH STC2 STIP1 STK24 SYNM TFAP2C THBS4 TLR4 TMEM259 TMEM268 TNFRSF1A TOX TPBG
TRIM36 TUT7 TXNRD1 U2AF1 UGDH UPP1 VASH2 VEGFD VTCN1 XBP1 YWHAE YWHAZ ZBTB38 ZFAND5 ZNF232

Down-regulated or lower (247):
PDCD4, CEP68, CXCL2, HOXB2, PDGFC, LUM, HTRA1, BASP1, ADAM8, ANXA3, RSRP1, PDZK1IP1, CXCL12, GZMA, RPL36, STUB1, ASRGL1, DEFA4, CRYBG1, UQCR11, PFDN4, THAP12, TARP, LRRC37A3, QPCT,
PLXNC1, LXN, FSCN1, RRS1, CD300A, IRF8, TMEM14B, CTSH, SLC44A4, PLAC8, TSPAN8, CCL5, PRP4K, LGALS1, S100A8, SLC14A1, RPS17, SLC15A2, HOXB6, CXCL8, RNASE2, SF3B5, PTGDS, GSTM3, HPGD,
ZBTB20, PAN2, TARBP1, TCF21, SERPINA5, NNMT, FDX1, ID4, ELP1, COL3A1, TOX3, BIRC3, POLR1D, LPAR6, GOLGA8A, TKTL1, CD200, PITPNC1, MEIS1, RNASE3, AKR7A2, RAB32, MMP7, SLC4A1, SCD5,
CCL20, TNFAIP3, NUSAP1, GTF2A2, ACTN1, CEACAM1, TGFBR2, ANPEP, BTN3A1, RNF144A, SLC37A4, MARCKS, COX17, KAZN, MS4A3, TGM2, YME1L1, SERPINE2, SIDT1, NDUFB8, TACSTD2, AXL, PYCARD, CSTA, TGFBR3,
SLC3A1, TCTA, HOPX, FCER1A, DNASE1L3, FGFR3, HSD11B2, TNS3, JAG1, LYZ, AKT3, CAMK2N1, RGS1, CXCL5, SNRPD2, CST7, RUNX3, THBS1, CA12, APOC1, RSL24D1, DPM3, TRIM22, EAPP, SLC47A1,
CEACAM6, POLR2L, NR3C1, ADAM28, DEPTOR, ITGAE, CKB, LUC7L3, ARHGEF3, REC8, TXNDC9, S100A9, CXCL3, OPN3, TUBA1A, NEDD9, MMP9, EIF1AY, ROBO1, MRPS2, SCML1, COCH, FUBP1, LGALS2, NDUFB1,
MMP12, SQLE, CCR7, GZMB, KLRB1, C3, CSF2RB, RFX5, SERPINB5, VCAM1, LEF1, ANKRD28, HLA-DRB1, HMGN4, TMEM158, MRPL33, LAMB1, HDAC9, PPP2R3C, PLN, CPA3, AREG, MRPS33, RGS10, IL7,
CCNB1IP1, SORL1, AGT, BPI, C7, HOXB5, IL32, EFHC1, GOLGA8H, RASGRP1, SPARC, GJA1, CCL19, GNLY, EMX2, FXYD3, NR2F2, LTF, BEX4, DNAJA3, AOX1, MATN2, HBD, PLEK2, APOH,
TNC, RELB, DCN, ATP10D, ACSL5, TIMP3, ELOB, ANKRD46, STAR, HNMT, NKG7, TYROBP, SEC23A, MSMB, KLRK1, GATM, CCN1, RPS4Y1, CDS1, SLC26A2, ASB13, EHBP1, CAV2, SRGN, CXCL1,
ADAMDEC1, PRAME, SERPINF1, F2R, PLEK, OLFM4, MPZL2, CPM, PPOX, ACAA1, MGST3, TRAPPC4, AHSP, PRG2, CLC, PXMP2, CYP3A5, CA2, TSPAN12, ACSM3, FBL, PRDX2

Set: Brazilin
